MAP3K5
Homo sapiens, Harmonizome dataset LINCS L1000 CMAP CRISPR Knockout Consensus Signatures

mitogen-activated protein kinase kinase kinase 5. Mitogen-activated protein kinase (MAPK) signaling cascades include MAPK or extracellular signal-regulated kinase (ERK), MAPK kinase (MKK or MEK), and MAPK kinase kinase (MAPKKK or MEKK). MAPKK kinase/MEKK phosphorylates and activates its downstream protein kinase, MAPK kinase/MEK, which in turn activates MAPK. The kinases of these signaling cascades are highly conserved, and homologs exist in yeast, Drosophila, and mammalian cells. MAPKKK5 contains 1,374 amino acids with all 11 kinase subdomains. Northern blot analysis shows that MAPKKK5 transcript is abundantly expressed in human heart and pancreas. The MAPKKK5 protein phosphorylates and activates MKK4 (aliases SERK1, MAPKK4) in vitro, and activates c-Jun N-terminal kinase (JNK)/stress-activated protein kinase (SAPK) during transient expression in COS and 293 cells; MAPKKK5 does not activate MAPK/ERK. [provided by RefSeq, Jul 2008] (NCBI Entrez Gene Database, 4217)

Link: https://ncbi.nlm.nih.gov/gene/4217
Set type: gene perturbation
Association: gene-gene associations by differential expression of gene A following perturbation of gene B
Measurement: gene expression by L1000 assay

Increased expression (250):
CFD, CXCL12, SERPINF1, ACKR3, TPPP3, CYB5R1, ADIRF, IFI44L, ISG15, IFI6, DHDDS, BAG2, ZBTB18, ECM2, FBLN1, DCN, NEBL, IFIT1, SERPINI1, GLUL, ENPP4, ATF3, NTRK2, HLA-DQA1, IFI44,
TUBB2A, AREG, COL11A1, ISG20, ROBO1, F3, CHRDL1, PLN, CXCL14, CYB5A, HMGB3, CRIP1, SH3BGR, TOX3, CLU, PER2, MX1, PCP4, MNAT1, TMEM47, TMT1A, LPAR1, EIF5A, HIGD1A, APOBEC3G,
PTP4A2, PLAAT4, TMEM176B, NPY1R, ARL4A, TSNAX, CYP4B1, CEACAM6, MAN1C1, SFRP4, OAS1, ARPP19, RRAGD, HILPDA, TMEM268, DIPK1A, ANK2, COL14A1, TOMM20, ADH1B, MCUR1, COX7A1, RSAD2, HERC5, PHYH,
IFI27, SLC19A2, CLEC3B, QKI, EREG, NRN1, COL21A1, RPS4Y1, SERPINB8, H2AZ2, CA4, PLEKHB1, FAM107A, ESR1, SPATS2L, SPARCL1, GPX2, OAS2, LYPLA1, OSR2, UCP2, MAOB, IFITM1, RNASE6, RTN2,
RBM34, OLFM1, MPC1, CCL8, MYLIP, PALLD, CCL13, ACP5, CDC42, FOSB, SLC31A2, DRC9, ANOS1, PIR, ATP1A2, HCP5, BCAS1, PALMD, ASPN, PLTP, BIRC3, GREM1, MX2, CYCS, CD52,
CLCA4, CCN5, TMEM14B, CCNB1, ITIH5, NR1D2, CST1, CHCHD7, WARS1, DPM1, CXCL8, SIX1, CCN3, F13A1, SLC6A8, MT1X, AP1S2, PPP3CB, SST, MGP, NME5, TPD52, GPATCH8, CDKN1A, OLFML3,
AKAP12, TMEM70, CETN2, CCP110, C2, CTSK, DACH1, CFH, PRPF4, SLC31A1, TMEM176A, ANKRD46, CD36, ANGPT1, CST4, DACT1, MT2A, PMP22, TAP1, PRDX2, PLAAT2, SCUBE2, DST, NAT1, FGL2,
SLC14A1, TXNDC9, EFHC2, ENY2, MLF1, UGP2, IFIT3, ENPP1, STOM, CYP2B6, RDH14, AK1, PLP1, SELENOW, HCCS, GPR137B, RRS1, KLF2, TYMP, HPRT1, ATP6V1G1, DNAJC15, KRT19, ZEB2, MID1IP1,
NDRG2, PLPPR4, INSR, ST13, ENO2, CD9, MAN1A1, TFDP2, PDHX, TGFBR3, PKIA, NSDHL, SAP30, KIF1A, ACOX2, ACYP2, TFF3, GPSM2, EPHX1, CFB, TADA2A, DUOX1, CLGN, PPIF, APOD,
OLFML2B, SLC30A1, MEF2C, ABCA8, DDB2, BTG2, CLEC7A, PAK1IP1, CSRP2, GRK5, CD302, ZBED1, CD86, IRF9, HERC6, MT3, RNASE1, AKIRIN1, MAIP1, IL7R, THY1, IRF7, IL33, ABCC5, FKBP5

Decreased expression (250):
XIC, DMTF1, PXDN, CENPE, PRKCA, CANT1, VNN1, PRG2, SLPI, TM4SF1, DDX10, H2BC12, TACSTD2, GALNT3, MMP9, WT1, GSTA1, ZNF83, ADAM10, LGALS4, AKR1B10, SIRT3, DAPK1, HMG20B, PCNA,
POLE2, PDZK1IP1, RNPS1, MAP3K5, TIMP1, ZW10, GATA6, CASP10, CREG1, MYOF, SPRED2, SRC, PIGB, CUX1, SEL1L3, ACTN1, TNF, CBS, SLC25A13, TUSC3, LCN2, GLS, CYTL1, PAWR, KIF20A,
AUTS2, ITGA3, KLK5, ATP9A, KCTD12, ARMCX6, GYPC, DTX4, REXO2, KANK1, RGS13, GRB7, UBA6, GSAP, BTF3P11, ID1, S100A12, ZMYM2, LSM7, OXTR, PMM2, NPTX2, ITGA6, TSPAN6, GNAS,
BEX3, P3H2, CDC42EP3, MBD4, LAMB1, FSTL1, CHD9, NID2, GRHPR, TNFAIP8, AMIGO2, PRSS21, MAGED1, OGT, SFRP1, LUC7L3, MSLN, XPNPEP1, ALG13, DDX42, TAF1D, ADM, NNMT, CLTA, ANKRD10,
LPP, CHST15, ZBTB20, SLC25A6, TRIB2, SRGN, SNCA, CAMKK2, TGFBI, ACO1, PLXNB2, CTSG, MMRN1, GALNT6, B4GALT1, TMSB15A, SERPINE2, ELOB, KLF5, TOX, STUB1, FOCAD, MYO6, MACF1, MAP7,
RSRP1, DNAJC10, IKBKE, GASK1B, CYP3A5, SLC1A1, TSC22D1, LTA4H, CARHSP1, TM4SF4, RRBP1, ARMCX2, FZD6, ARPC1B, GSDMB, P4HB, KLRK1, KRT14, RAB21, MAP4K4, KRT17, PCK1, TMEM243, PROM1, PAPSS2,
KCNJ16, ARHGEF10, RABEP2, DUSP2, UGT2B15, NUSAP1, FANCL, TSC2, LIPG, ETFB, SEPTIN9, PDZD2, CALD1, CYP2C9, PLAT, USP32P2, ERC1, NAV3, SPATA20, TNIK, IFT57, NOTCH2NLA, SORBS2, PTPRE, SERPINB2,
SNHG14, GOLM1, ADA, EEF2, CDK5RAP3, CD151, CYP4F3, SUSD5, DCPS, SLC75A1, POMZP3, OGFOD3, EHD2, NES, TGFB1, ARMCX3, GBA1LP, TUT4, SCAF4, AP3D1, BASP1, HES1, CXCL1, KLK10, PIN1,
GNA11, PDGFC, EXT1, CHI3L1, RFTN1, LMAN1, ADAMTS3, MTMR11, BLTP2, DSG3, ANXA3, IL1A, ABCC3, PLXNC1, SLC39A14, KARS1, CRP, IL1RAP, SLC23A2, SULT1C2, TARBP1, VTCN1, TCAF1, MET, EIF3F,
ARNT2, ALDOB, PDLIM2, PXMP2, FXYD5, TFPI2, SOX9, HLTF, TMEM135, PEG10, HSP90B1, KRT7, RIC8A, TBC1D9B, RSAD1, ALDH1A2, ACSL1, NSUN5P1, ACSL4, SNRPB, LAMC1, YTHDC2, SULT2A1, HMGCS2, PRG3
